Organism: Homo sapiens
Source: Harmonizome dataset Carcinogenome Chemical Perturbation Carcinogenicity Signatures
Set type: small molecule perturbation
Association: gene-small molecule perturbation associations by differential expression of gene following small molecule perturbation
Measurement: gene expression by L1000 assay

Increased expression (7):
- CCL2 (C-C motif chemokine ligand 2)
- BDH1 (3-hydroxybutyrate dehydrogenase 1)
- TIMM22 (translocase of inner mitochondrial membrane 22)
- GADD45A (growth arrest and DNA damage inducible alpha)
- CNPY3 (canopy FGF signaling regulator 3)
- BRMS1L (BRMS1 like transcriptional repressor)
- RBKS (ribokinase)

Decreased expression (11):
LDHD, SESN1, TSPAN4, NPDC1, TRAPPC3, NSDHL, REEP5, TSG101, RNF34, MRPS15, CRYZL1

Gene list: CRCGN017_MCF10A.TP53.M_24H:F09
scopolamine hydrobromide tri-hydrate 11.22 um perturbation at 24 h in MCF10A.TP53.M (Carcinogenome)
